# Doxycycline (monohydrate)_NCI-H23

Organism: Homo sapiens
Source: Harmonizome dataset Tahoe Therapeutics Tahoe 100M Perturbation Atlas
Set type: drug perturbation
Association: gene-drug perturbation associations by differential expression of gene following drug perturbation
Measurement: gene expression by RNA-seq

Doxycycline (monohydrate) perturbation in NCI-H23 cell line (Tahoe Therapeutics)

Increased expression (100):
- AKAP12 (A-kinase anchoring protein 12)
- ZFAND3 (zinc finger AN1-type containing 3)
- SLC2A3 (solute carrier family 2 member 3)
- GRAMD1B (GRAM domain containing 1B)
- ERRFI1 (ERBB receptor feedback inhibitor 1)
- UBE2H (ubiquitin conjugating enzyme E2 H)
- ERO1A (endoplasmic reticulum oxidoreductase 1 alpha)
- TXNRD1 (thioredoxin reductase 1)
- PTK2 (protein tyrosine kinase 2)
- CAMTA1 (calmodulin binding transcription activator 1)
- TPM3 (tropomyosin 3)
- RTN4 (reticulon 4)
- PPP6R3 (protein phosphatase 6 regulatory subunit 3)
- HSP90AB1 (heat shock protein 90 alpha family class B member 1)
- PUM2 (pumilio RNA binding family member 2)
- KDM3A (lysine demethylase 3A)
- SRPK2 (SRSF protein kinase 2)
- KTN1 (kinectin 1)
- ENO1 (enolase 1)
- CSDE1 (cold shock domain containing E1)
- TFG (trafficking from ER to golgi regulator)
- CDK17 (cyclin dependent kinase 17)
- RAB6A (RAB6A, member RAS oncogene family)
- FMNL2 (formin like 2)
- PHIP (PHIP subunit of CUL4-Ring ligase complex)
- NUP58 (nucleoporin 58)
- TRIM33 (tripartite motif containing 33)
- SEMA3C (semaphorin 3C)
- IGF2BP3 (insulin like growth factor 2 mRNA binding protein 3)
- ERC1 (ELKS/RAB6-interacting/CAST family member 1)
- MACF1 (microtubule actin crosslinking factor 1)
- KMT2C (lysine methyltransferase 2C)
- TNPO3 (transportin 3)
- BBX (BBX high mobility group box domain containing)
- FAM168A (family with sequence similarity 168 member A)
- MKI67 (marker of proliferation Ki-67)
- CDCP1 (CUB domain containing protein 1)
- ANKRD11 (ankyrin repeat domain 11)
- YWHAZ (tyrosine 3-monooxygenase/tryptophan 5-monooxygenase activation protein zeta)
- HNRNPU (heterogeneous nuclear ribonucleoprotein U)
- IFI6 (interferon alpha inducible protein 6)
- IGF2 (insulin like growth factor 2)
- HIF1A (hypoxia inducible factor 1 subunit alpha)
- NCKAP1 (NCK associated protein 1)
- TM4SF1 (transmembrane 4 L six family member 1)
- RBM33 (RNA binding motif protein 33)
- ANKRD28 (ankyrin repeat domain 28)
- WSB1 (WD repeat and SOCS box containing 1)
- MIS18BP1 (MIS18 binding protein 1)
- RASSF8 (Ras association domain family member 8)
- RNF38 (ring finger protein 38)
- SMAD3 (SMAD family member 3)
- ADAM17 (ADAM metallopeptidase domain 17)
- MKLN1 (muskelin 1)
- ARID2 (AT-rich interaction domain 2)
- BNIP3L (BCL2 interacting protein 3 like)
- YES1 (YES proto-oncogene 1, Src family tyrosine kinase)
- IGF1R (insulin like growth factor 1 receptor)
- EEF2 (eukaryotic translation elongation factor 2)
- USP34 (ubiquitin specific peptidase 34)
- RICTOR (RPTOR independent companion of MTOR complex 2)
- UBE2V1 (ubiquitin conjugating enzyme E2 V1)
- B4GALT5 (beta-1,4-galactosyltransferase 5)
- SLC4A7 (solute carrier family 4 member 7)
- RAB10 (RAB10, member RAS oncogene family)
- THSD4 (thrombospondin type 1 domain containing 4)
- ASH1L (ASH1 like histone lysine methyltransferase)
- EEF1A1 (eukaryotic translation elongation factor 1 alpha 1)
- KPNA1 (karyopherin subunit alpha 1)
- SENP6 (SUMO specific peptidase 6)
- MNAT1 (MNAT1 component of CDK activating kinase)
- PPM1B (protein phosphatase, Mg2+/Mn2+ dependent 1B)
- OGA (O-GlcNAcase)
- MEMO1 (mediator of cell motility 1)
- NUMB (NUMB endocytic adaptor protein)
- WNK1 (WNK lysine deficient protein kinase 1)
- EML4 (EMAP like 4)
- BIRC6 (baculoviral IAP repeat containing 6)
- UBE2K (ubiquitin conjugating enzyme E2 K)
- BRWD3 (bromodomain and WD repeat domain containing 3)
- MDM2 (MDM2 proto-oncogene)
- PTPN12 (protein tyrosine phosphatase non-receptor type 12)
- SCD (stearoyl-CoA desaturase)
- SNX9 (sorting nexin 9)
- JMJD1C (jumonji domain containing 1C)
- LUC7L2 (LUC7 like 2, pre-mRNA splicing factor)
- MLLT10 (MLLT10 histone lysine methyltransferase DOT1L cofactor)
- NHS (NHS actin remodeling regulator)
- MED13 (mediator complex subunit 13)
- NUP153 (nucleoporin 153)
- BMPR2 (bone morphogenetic protein receptor type 2)
- SINHCAF (SIN3-HDAC complex associated factor)
- GSK3B (glycogen synthase kinase 3 beta)
- SPPL3 (signal peptide peptidase like 3)
- PSME4 (proteasome activator subunit 4)
- NR6A1 (nuclear receptor subfamily 6 group A member 1)
- ANXA5 (annexin A5)
- CDYL (chromodomain Y like)
- UBA2 (ubiquitin like modifier activating enzyme 2)
- GOLGA4 (golgin A4)

Decreased expression (100):
- NABP1 (nucleic acid binding protein 1)
- MCL1 (MCL1 apoptosis regulator, BCL2 family member)
- RPS8 (ribosomal protein S8)
- INTS6 (integrator complex subunit 6)
- HSP90B1 (heat shock protein 90 beta family member 1)
- PABPC1 (poly(A) binding protein cytoplasmic 1)
- RPL35A (ribosomal protein L35a)
- AEBP2 (AE binding protein 2)
- RAD51B (RAD51 paralog B)
- MDGA2 (MAM domain containing glycosylphosphatidylinositol anchor 2)
- RPL23 (ribosomal protein L23)
- WNT2B (Wnt family member 2B)
- RPS12 (ribosomal protein S12)
- HSPA5 (heat shock protein family A (Hsp70) member 5)
- HNRNPA2B1 (heterogeneous nuclear ribonucleoprotein A2/B1)
- RPL26 (ribosomal protein L26)
- MORF4L2 (mortality factor 4 like 2)
- SLC38A2 (solute carrier family 38 member 2)
- RPS3 (ribosomal protein S3)
- RPLP1 (ribosomal protein lateral stalk subunit P1)
- EIF4G3 (eukaryotic translation initiation factor 4 gamma 3)
- AGAP1 (ArfGAP with GTPase domain, ankyrin repeat and PH domain 1)
- RPL12 (ribosomal protein L12)
- RACK1 (receptor for activated C kinase 1)
- RPL9 (ribosomal protein L9)
- TPT1 (tumor protein, translationally-controlled 1)
- RPL19 (ribosomal protein L19)
- VCL (vinculin)
- KIAA1328 (KIAA1328)
- LOC112694756 (uncharaterized LOC112694756)
- SQSTM1 (sequestosome 1)
- EGR1 (early growth response 1)
- DNAJA1 (DnaJ heat shock protein family (Hsp40) member A1)
- STYK1 (STY kinase 1)
- MT2A (metallothionein 2A)
- DDIT3 (DNA damage inducible transcript 3)
- NAP1L1 (nucleosome assembly protein 1 like 1)
- PTBP1 (polypyrimidine tract binding protein 1)
- ELL2 (elongation factor for RNA polymerase II 2)
- NFE2L2 (NFE2 like bZIP transcription factor 2)
- RPS6 (ribosomal protein S6)
- HSP90AA1 (heat shock protein 90 alpha family class A member 1)
- RPL34 (ribosomal protein L34)
- GOLGB1 (golgin B1)
- AKAP9 (A-kinase anchoring protein 9)
- DOCK1 (dedicator of cytokinesis 1)
- GPATCH2L (G-patch domain containing 2 like)
- ACTG1 (actin gamma 1)
- HERC4 (HECT and RLD domain containing E3 ubiquitin protein ligase 4)
- TRIM59 (tripartite motif containing 59)
- CALD1 (caldesmon 1)
- PDLIM5 (PDZ and LIM domain 5)
- RPL13A (ribosomal protein L13a)
- ATRX (ATRX chromatin remodeler)
- EGFR (epidermal growth factor receptor)
- ZSWIM6 (zinc finger SWIM-type containing 6)
- CRK (CRK proto-oncogene, adaptor protein)
- BPTF (bromodomain PHD finger transcription factor)
- VIM (vimentin)
- FTL (ferritin light chain)
- GAPDH (glyceraldehyde-3-phosphate dehydrogenase)
- RPS27A (ribosomal protein S27a)
- LOC102724023 (glutamine amidotransferase class 1 domain containing 3B)
- PDIA4 (protein disulfide isomerase family A member 4)
- NEK10 (NIMA related kinase 10)
- ATF6 (activating transcription factor 6)
- MSRB3 (methionine sulfoxide reductase B3)
- RARS1 (arginyl-tRNA synthetase 1)
- HMGA2 (high mobility group AT-hook 2)
- R3HDM2 (R3H domain containing 2)
- DCAF8 (DDB1 and CUL4 associated factor 8)
- EIF1 (eukaryotic translation initiation factor 1)
- TBCA (tubulin folding cofactor A)
- RPLP2 (ribosomal protein lateral stalk subunit P2)
- STPG4 (sperm-tail PG-rich repeat containing 4)
- NR4A1 (nuclear receptor subfamily 4 group A member 1)
- PFKFB3 (6-phosphofructo-2-kinase/fructose-2,6-biphosphatase 3)
- PRELID2 (PRELI domain containing 2)
- HDAC4 (histone deacetylase 4)
- FBXO11 (F-box protein 11)
- RPS16 (ribosomal protein S16)
- NPAS2 (neuronal PAS domain protein 2)
- GNAS (GNAS complex locus)
- NACA (nascent polypeptide associated complex subunit alpha)
- SUPT3H (SPT3 homolog, SAGA and STAGA complex component)
- FLRT2 (fibronectin leucine rich transmembrane protein 2)
- MYSM1 (Myb like, SWIRM and MPN domains 1)
- RBMS3 (RNA binding motif single stranded interacting protein 3)
- ZRANB2 (zinc finger RANBP2-type containing 2)
- SON (SON DNA and RNA binding protein)
- C6orf62 (chromosome 6 open reading frame 62)
- RPL5 (ribosomal protein L5)
- PPP1R10 (protein phosphatase 1 regulatory subunit 10)
- CFAP44 (cilia and flagella associated protein 44)
- ARHGEF10 (Rho guanine nucleotide exchange factor 10)
- SPIDR (scaffold protein involved in DNA repair)
- RPS20 (ribosomal protein S20)
- TMEM263 (transmembrane protein 263)
- RBM19 (RNA binding motif protein 19)
- TFPI2 (tissue factor pathway inhibitor 2)
